BRD-K64890080_BI-2536_HA1E_24_h_3.33_um
Homo sapiens, Harmonizome dataset LINCS L1000 CMAP Signatures of Differentially Expressed Genes for Small Molecules

Set type: small molecule perturbation
Association: gene-small molecule associations by differential expression of gene following small molecule perturbation
Measurement: gene expression by L1000 assay

Increased expression (110):
1060P11.3, ADAT1, AK1, AKIRIN1, AKR1B10, AKR1C1, AKR1C2, AKR1C3, AKR7A2, ATF3, ATP2B1, ATP5IF1, BAMBI, CACNA2D2, CADM1, CCDC85B, CD24, CD9, CDH1, CHGB, CHI3L1, CHST1, CIRBP, CREG1, CXADR,
CYB5R1, DAG1, DLX5, DUSP6, DYNC1I1, ELOVL5, EPAS1, F11R, FABP4, FAM117A, FAM50A, FDFT1, FLRT3, FTH1, FYN, G0S2, G6PD, GATA3, GOLGA8H, GPNMB, GPRC5A, GPX2, GSTM3, H1-2, H2AC6,
H2BC12, H2BC12L, H2BC5, HDAC1, HIP1R, ID1, INSIG1, ITGA6, JAK1, JUN, KIAA0513, KIF2C, KYNU, LAGE3, LCN2, MARCKSL1, MYO1B, NARF, NEBL, NELL2, NEU1, NFATC3, NR4A2, ORM1, PALLD,
PAPSS2, PCDH17, PCSK1, PEG10, PIAS1, PLPP3, POR, POU4F1, PSAP, RAB31, RALBP1, RBP4, RGS2, RSRP1, SAT1, SCPEP1, SFTPC, SKAP2, SLC12A2, SPINT2, SPP1, SQSTM1, STX1A, STXBP1, TDRD7,
TENT5A, TFAP2A, TFF1, TMT1A, TOB1, TPD52L1, TSPAN13, TXNRD1, WIPI1, ZFP36

Decreased expression (143):
ACTG2 ADGRG1 ALDH1A3 APOD AQP3 ARID5B ASNS ATF1 AXL AZGP1 BASP1 BHMT CA12 CALB1 CALD1 CALR CBR3 CCL19 CCL2 CCR7 CDH2 CFLAR CLDN8 CNN1 COCH
COL1A1 COL5A1 COL5A2 COL6A2 CRIM1 CXCL10 CXCL11 CXCL12 CXCL14 CXCL9 DEFB1 DENND2D DMD DPYSL3 DRAM1 DUT EDN1 EFEMP2 EFS EGF EMP3 EPB41L3 FABP5 FBN1 FKBP11
GBP1 GBP2 GINS1 GNG11 GREM1 HERPUD1 ICAM1 ICAM3 IFITM1 IFITM2 IGFBP3 IGFBP5 IGHD IGHM IL32 IL7R IMPA2 KRT4 LMNB1 LOX LOXL1 LRIG1 LSM5 MARCKS MCM3
MCM5 MCM6 MGAT2 MLLT11 MOK MRPL15 MTHFD1 MTMR2 MYC MYLK NETO2 NFKBIA NIBAN1 NME4 NOP16 NOX4 NREP OLFML3 P3H2 PCLAF PDGFC PDLIM2 PDLIM5 PFAS PHGDH
PLBD1 PLOD2 PLP2 PNN POLE2 PRPS2 PRSS23 PSMB8 PSMB9 PTER PTGER3 PTX3 PYCR1 RASGRP1 RBPMS RCN1 S100A2 SERPINB13 SERPINB2 SERPING1 SLC35F2 SLC39A14 SLC3A1 SMAD1 SMCO4
SORBS3 SYNPO TFPI2 TGFB1I1 TLE5 TM4SF1 TMEM176B TNFAIP2 TNFSF4 TNS1 TPM1 TUBB TYMS VCAM1 VCAN XBP1 YWHAE ZWINT
